Organism: Homo sapiens
Source: Harmonizome dataset CMAP Signatures of Differentially Expressed Genes for Small Molecules
Set type: small molecule perturbation
Association: gene-small molecule associations by differential expression of gene following small molecule perturbation
Measurement: gene expression by microarray

Increased expression (98):
- MVB12B (multivesicular body subunit 12B)
- CHRNB2 (cholinergic receptor nicotinic beta 2 subunit)
- CARD9 (caspase recruitment domain family member 9)
- STK4 (serine/threonine kinase 4)
- TH (tyrosine hydroxylase)
- CRELD1 (CRELD disulfide isomerase 1)
- SMAD1 (SMAD family member 1)
- ALPK1 (alpha kinase 1)
- SAYSD1 (SAYSVFN motif domain containing 1)
- ALK (ALK receptor tyrosine kinase)
- TNFRSF25 (TNF receptor superfamily member 25)
- ZNF235 (zinc finger protein 235)
- GTF2A1 (general transcription factor IIA subunit 1)
- NNAT (neuronatin)
- GRTP1 (growth hormone regulated TBC protein 1)
- TAFAZZIN (tafazzin, phospholipid-lysophospholipid transacylase)
- SLC7A11 (solute carrier family 7 member 11)
- OGFOD2 (2-oxoglutarate and iron dependent oxygenase domain containing 2)
- CNKSR2 (connector enhancer of kinase suppressor of Ras 2)
- NPPB (natriuretic peptide B)
- NEK11 (NIMA related kinase 11)
- BAIAP3 (BAI1 associated protein 3)
- VPS9D1 (VPS9 domain containing 1)
- NFYA (nuclear transcription factor Y subunit alpha)
- EPOR (erythropoietin receptor)
- CLCN7 (Cl-/H+ antiporter 7)
- LIN7B (lin-7 cell polarity scaffold B)
- BTN2A2 (butyrophilin subfamily 2 member A2)
- TRIM5 (tripartite motif containing 5)
- FEZ2 (fasciculation and elongation protein zeta 2)
- LMO2 (LIM domain only 2)
- ETNK2 (ethanolamine kinase 2)
- NALF1 (NALCN channel auxiliary factor 1)
- HPGD (15-hydroxyprostaglandin dehydrogenase)
- GPR161 (G protein-coupled receptor 161)
- STAB2 (stabilin 2)
- MYL6 (myosin light chain 6)
- MARK4 (microtubule affinity regulating kinase 4)
- MICAL2 (microtubule associated monooxygenase, calponin and LIM domain containing 2)
- BMP10 (bone morphogenetic protein 10)
- MAN1A2 (mannosidase alpha class 1A member 2)
- REPS1 (RALBP1 associated Eps domain containing 1)
- CFLAR (CASP8 and FADD like apoptosis regulator)
- RIN1 (Ras and Rab interactor 1)
- GLP1R (glucagon like peptide 1 receptor)
- ZNF227 (zinc finger protein 227)
- CTIF (cap binding complex dependent translation initiation factor)
- ING1 (inhibitor of growth family member 1)
- LAMP1 (lysosome associated membrane protein 1)
- MTSS2 (MTSS I-BAR domain containing 2)
- LHX1 (LIM homeobox 1)
- PYHIN1 (pyrin and HIN domain family member 1)
- RNF5 (ring finger protein 5)
- CNPY4 (canopy FGF signaling regulator 4)
- EGFR (epidermal growth factor receptor)
- ZNF137P (zinc finger protein 137, pseudogene)
- ARL4C (ARF like GTPase 4C)
- EVA1B (eva-1 homolog B)
- TM2D1 (TM2 domain containing 1)
- GSTA3 (glutathione S-transferase alpha 3)
- MAPT (microtubule associated protein tau)
- WDTC1 (WD and tetratricopeptide repeats 1)
- TBX19 (T-box transcription factor 19)
- DNM3 (dynamin 3)
- RNASEL (ribonuclease L)
- VAMP5 (vesicle associated membrane protein 5)
- TMEM121 (transmembrane protein 121)
- TENT5C (terminal nucleotidyltransferase 5C)
- SMARCA4 (SWI/SNF related BAF chromatin remodeling complex subunit ATPase 4)
- ALDH4A1 (aldehyde dehydrogenase 4 family member A1)
- SSTR5 (somatostatin receptor 5)
- FAM30A (family with sequence similarity 30 member A)
- ALCAM (activated leukocyte cell adhesion molecule)
- ORAI2 (ORAI calcium release-activated calcium modulator 2)
- AAGAB (alpha and gamma adaptin binding protein)
- NR2E3 (nuclear receptor subfamily 2 group E member 3)
- PTBP3 (polypyrimidine tract binding protein 3)
- ITM2C (integral membrane protein 2C)
- AAMDC (adipogenesis associated Mth938 domain containing)
- SIGLEC15 (sialic acid binding Ig like lectin 15)
- MYO1E (myosin IE)
- RAB33A (RAB33A, member RAS oncogene family)
- FCMR (Fc mu receptor)
- STX1A (syntaxin 1A)
- TPMT (thiopurine S-methyltransferase)
- CLBA1 (clathrin binding box of aftiphilin containing 1)
- PHF20 (PHD finger protein 20)
- CEACAM5 (CEA cell adhesion molecule 5)
- DDX17 (DEAD-box helicase 17)
- GP5 (glycoprotein V platelet)
- NCAPH2 (non-SMC condensin II complex subunit H2)
- LTBP4 (latent transforming growth factor beta binding protein 4)
- GAS7 (growth arrest specific 7)
- EPM2A (EPM2A glucan phosphatase, laforin)
- VAC14 (VAC14 component of PIKFYVE complex)
- IDS (iduronate 2-sulfatase)
- CDC42BPA (CDC42 binding protein kinase alpha)
- CLCN6 (Cl-/H+ antiporter 6)

Decreased expression (97):
- HSPB6 (heat shock protein family B (small) member 6)
- ZIC3 (Zic family zinc finger 3)
- TRPM2 (transient receptor potential cation channel subfamily M member 2)
- HCRTR2 (hypocretin receptor 2)
- CD1A (CD1a molecule)
- FOXN2 (forkhead box N2)
- GABPA (GA binding protein transcription factor subunit alpha)
- ERN2 (endoplasmic reticulum to nucleus signaling 2)
- ANKRD40 (ankyrin repeat domain 40)
- TARP (TCR gamma alternate reading frame protein)
- FAM124B (family with sequence similarity 124 member B)
- GCKR (glucokinase regulator)
- LOC257152
- ASH1L (ASH1 like histone lysine methyltransferase)
- DNAJA4 (DnaJ heat shock protein family (Hsp40) member A4)
- CDCP1 (CUB domain containing protein 1)
- MAL (mal, T cell differentiation protein (MAL blood group))
- ACADS (acyl-CoA dehydrogenase short chain)
- TPSG1 (tryptase gamma 1)
- SCG5 (secretogranin V)
- NFKBIL1 (NFKB inhibitor like 1)
- F13A1 (coagulation factor XIII A chain)
- FAM86C1P (family with sequence similarity 86 member C1, pseudogene)
- LGALS4 (galectin 4)
- AUTS2 (activator of transcription and developmental regulator AUTS2)
- LONRF3 (LON peptidase N-terminal domain and ring finger 3)
- PRDM16 (PR/SET domain 16)
- SERPINB5 (serpin family B member 5)
- IRF8 (interferon regulatory factor 8)
- TRIM36 (tripartite motif containing 36)
- SALL1 (spalt like transcription factor 1)
- LINC03124 (long independently transcribed non-coding RNA 3124)
- INHA (inhibin subunit alpha)
- PRSS53 (serine protease 53)
- PADI1 (peptidyl arginine deiminase 1)
- SKAP1 (src kinase associated phosphoprotein 1)
- ANKRD13C-DT (ANKRD13C divergent transcript)
- PLCH2 (phospholipase C eta 2)
- TIGD6 (tigger transposable element derived 6)
- CHST10 (carbohydrate sulfotransferase 10)
- C3orf18 (chromosome 3 open reading frame 18)
- WDR62 (WD repeat domain 62)
- RRAGB (Ras related GTP binding B)
- TRIM25 (tripartite motif containing 25)
- ANKRD7 (ankyrin repeat domain 7)
- FAM76A (family with sequence similarity 76 member A)
- NIPAL2 (NIPA like domain containing 2)
- CCDC186 (coiled-coil domain containing 186)
- SERPINF2 (serpin family F member 2)
- OLFML2B (olfactomedin like 2B)
- CDON (cell adhesion associated, oncogene regulated)
- POM121L2 (POM121 transmembrane nucleoporin like 2)
- CLSTN3 (calsyntenin 3)
- SLC66A1 (solute carrier family 66 member 1)
- RPS4Y1 (ribosomal protein S4 Y-linked 1)
- STIM1 (stromal interaction molecule 1)
- SERPINE2 (serpin family E member 2)
- POU3F2 (POU class 3 homeobox 2)
- CEND1 (cell cycle exit and neuronal differentiation 1)
- EHMT1 (euchromatic histone lysine methyltransferase 1)
- GPR27 (G protein-coupled receptor 27)
- PGBD5 (piggyBac transposable element derived 5)
- LZTS3 (leucine zipper tumor suppressor family member 3)
- DPF1 (double PHD fingers 1)
- HOXA4 (homeobox A4)
- TMCC2 (transmembrane and coiled-coil domain family 2)
- QPCT (glutaminyl-peptide cyclotransferase)
- NT5DC3 (5'-nucleotidase domain containing 3)
- JAM3 (junctional adhesion molecule 3)
- SLC5A2 (solute carrier family 5 member 2)
- RASL11B (RAS like family 11 member B)
- MYO15A (myosin XVA)
- MED31 (mediator complex subunit 31)
- CLGN (calmegin)
- ATG10 (autophagy related 10)
- H2AC14 (H2A clustered histone 14)
- STRN (striatin)
- SULT4A1 (sulfotransferase family 4A member 1)
- ETV6 (ETS variant transcription factor 6)
- TUBA3D (tubulin alpha 3d)
- PRR4 (proline rich 4)
- PTPRH (protein tyrosine phosphatase receptor type H)
- XRCC3 (X-ray repair cross complementing 3)
- ARHGAP4 (Rho GTPase activating protein 4)
- NAG18
- IL12RB1 (interleukin 12 receptor subunit beta 1)
- ZBTB6 (zinc finger and BTB domain containing 6)
- GEMIN7 (gem nuclear organelle associated protein 7)
- GIPC2 (GIPC PDZ domain containing family member 2)
- NAA80 (N-alpha-acetyltransferase 80, NatH catalytic subunit)
- DGKE (diacylglycerol kinase epsilon)
- FGF16 (fibroblast growth factor 16)
- INCENP (inner centromere protein)
- SIX3 (SIX homeobox 3)
- MCC (MCC regulator of Wnt signaling pathway)
- CDH18 (cadherin 18)
- PRF1 (perforin 1)

Set: AG-013608-5944
